CPC006 SW620 6H-ci 976-80.0
Homo sapiens, Enrichr library LINCS L1000 Chem Pert

Set type: genes differentially expressed after treatment with a drug or compound
Resource: https://clue.io/

Up-regulated or higher (28):
- APRT (adenine phosphoribosyltransferase)
- COL4A3 (collagen type IV alpha 3 chain)
- EAPP (E2F associated phosphoprotein)
- TJAP1 (tight junction associated protein 1)
- PPIA (peptidylprolyl isomerase A)
- IKZF1 (IKAROS family zinc finger 1)
- PPFIBP2 (PPFIB scaffold protein 2)
- CPD (carboxypeptidase D)
- HNRNPA3 (heterogeneous nuclear ribonucleoprotein A3)
- IGHM (immunoglobulin heavy constant mu)
- PTPN22 (protein tyrosine phosphatase non-receptor type 22)
- ISYNA1 (inositol-3-phosphate synthase 1)
- PLCE1 (phospholipase C epsilon 1)
- CCL17 (C-C motif chemokine ligand 17)
- OAZ2 (ornithine decarboxylase antizyme 2)
- CEP76 (centrosomal protein 76)
- ZNF148 (zinc finger protein 148)
- ADD3 (adducin 3)
- PDE4DIP (phosphodiesterase 4D interacting protein)
- PTPRJ (protein tyrosine phosphatase receptor type J)
- CNMD (chondromodulin)
- PRG4 (proteoglycan 4)
- ATXN2L (ataxin 2 like)
- CRTAP (cartilage associated protein)
- ALDH1A3 (aldehyde dehydrogenase 1 family member A3)
- DICER1 (dicer 1, ribonuclease III)
- B9D2 (B9 domain containing 2)
- EDA (ectodysplasin A)

Down-regulated or lower (25):
ARHGAP25 ASPH C6orf62 CAPNS1 CAPRIN1 CD164 CHRNG DAXX DKC1 DSN1 ETF1 FEZ2 H2AC11 HADHB HMBS HOXB8 IFNGR1 MAPK13 NOX1 OPLAH OR10J1 PAFAH1B3 PRKACA PYGL UBE2L6
